Organism: Homo sapiens
Source: Enrichr library Sciplex Drug Perturbation Signatures 2025
Set type: genes differentially expressed after treatment with a drug or compound
Resource: https://jaspar.elixir.no/

Up-regulated or higher (500):
AAK1 ABHD18 ABTB2 ACACA ACOT9 ACTN4 ADH5 ADNP AFF4 AFTPH AGFG1 AGO2 AHCYL1 AHNAK2 AKR1B1 AKR1B10 AKR1C1 AKR1C2 AKR1C3 ALDH1A1 ALDH3A1 AMOTL2 ANKIB1 ANLN ANP32B
ANXA1 AP1G1 AP3B1 APRT AREG ARHGAP24 ARHGAP35 ARID1A ARL4C ARL6IP5 ARPC2 ARPC3 ASH1L ASPM ATAD2 ATG7 ATOX1 ATP13A3 ATP1B1 ATP2A2 ATP2B1 ATP5F1B ATXN2 AZIN2 B4GALT4
BAG6 BCAR3 BCAS3 BECN1 BICD2 BRD4 BSG BTBD7 BTN3A3 CACNA2D1 CACUL1 CADM2 CALM1 CALM2 CAPNS1 CARMIL1 CCDC18 CCDC57 CCDC6 CCDC88A CCT3 CD151 CD58 CD81 CDC25C
CDH17 CDK17 CDYL CELF1 CELSR1 CENPF CENPP CEP170 CEP350 CEP85 CHCHD2 CHN1 CLIP1 CLIP2 CLMN CLPTM1 CLU CNKSR3 CNOT1 COL5A2 COMMD10 COX6A1 CPSF7 CPT1A CRIM1
CRIP2 CRK CRTAP CSRP1 CTNNA1 CUEDC1 CUL3 CYB561A3 CYB5B CYP4F3 CYRIB DCAKD DCBLD2 DCDC1 DDRGK1 DDX27 DDX6 DENND1A DGKG DGKH DHDDS DHX35 DHX37 DIAPH1 DIPK1A
DLGAP5 DNAJC5 DPY19L1 DST DTNB DYNLL1 EFR3A EHF EIF3H EIF3I EIF4A1 EIF4E2 EIF4G1 EIF4G3 EIF5AL1 EIF5B ELMO1 EMP2 ENAH ENO1 ENTPD4 EPDR1 ERLIN2 ERO1B ERRFI1
FA2H FADS2 FAM120A FAM193A FAM234A FANCD2 FBXW7 FCHO2 FDFT1 FLNA FLNB FOXJ3 FTL FTSJ3 GABPB1 GALNT1 GANAB GAPDH GCNT2 GFOD1 GGCX GIT2 GLI2 GOLGA1 GOLM1
GPAA1 GPAT3 GPATCH8 GPC6 GPR39 GPRIN3 GPX2 GRB2 GRIN2B GTF2H3 H1-3 H3-3B HAT1 HCFC1 HECTD1 HERC2 HIF1A HIVEP1 HMGA1 HMGA2 HNRNPUL1 HSPG2 HSPH1 HUWE1 IARS2
IER2 IGFBP4 IKBIP IMMP2L IMMT IQGAP1 IRF2BP2 ITFG2 ITGAV ITGB1 ITM2B JAK1 JUP KCTD1 KCTD3 KIF21A KIF2A KIF3C KIF4A KIF5B KLHDC10 KNOP1 KPNA3 KRT7 KRT8
KRT81 KTN1 LAMP1 LAPTM4A LCMT1 LDAH LDLR LDLRAD3 LMF2 LNX1 LPP LRIF1 LRPPRC LRSAM1 LURAP1L MACF1 MAP2K2 MAP3K1 MAP3K20 MAP4 MARCHF7 MDN1 MED13L MGME1 MGST1
MICU1 MLLT10 MOB1B MON2 MPRIP MRFAP1 MRI1 MRPS35 MRTFA MSH3 MTCH2 MTHFD1 MTIF2 MTMR10 MTREX MUC5AC MYL6 MYO10 NACA NCAPD2 NDUFS4 NEDD4L NEMF NIPSNAP1 NONO
NOP53 NPLOC4 NQO1 NR2C1 NR3C1 NSD3 NTN4 NTRK3 NUMA1 NXPE3 OLFM2 OSBPL1A OTUD7B PA2G4 PAFAH1B1 PARN PAWR PCDH9 PCYOX1 PDCD11 PDCD6IP PDE4B PDLIM5 PDSS2 PDZD8
PEAK1 PEDS1 PFN1 PHF19 PHKA2 PIK3C2A PILRB PKM PLCXD3 PLEC PLPP1 PM20D1 PNO1 POLK POLR3E PON2 PPP1CA PPP1R14B PPP3CA PPP6R3 PRC1 PRDX1 PRDX4 PRKDC PRNP
PROC PRP4K PRR11 PRRC2B PSMA1 PSMA5 PSMD1 PSMD11 PSMF1 PSPC1 PTBP1 PTGES2 PTMS PTPN11 PTPN12 PTPN2 PYGB PYGO1 R3HDM2 RAB10 RABIF RAD23A RAN RBM12B RBM15
RBM41 RBMS2 RECQL RFWD3 RHOA RNASE3 RNASEH1 RNASEK RNF213 RNPEP ROBO1 RPL15 RPL18 RPL19 RPL4 RPL6 RPL7 RPLP0 RPS12 RPS15 RPS15A RPS19 RPS2 RPS4X RPS6KC1
RPS8 RTN3 RTN4 RUFY1 RUFY2 S100A4 S100A6 SACK1D SCD SCD5 SCML2 SDCCAG8 SEC62 SELENOF SEMA3C SENP1 SERINC1 SERPINE1 SERTAD2 SFT2D2 SHC1 SHKBP1 SIK3 SKAP2 SKP1
SLC23A1 SLC44A1 SLC67A1 SLC7A11 SLC7A5 SLC7A7 SMC3 SMC4 SMG6 SMG9 SMURF1 SMYD4 SNRPB2 SOS2 SPINT2 SPPL2A SPTAN1 SPTBN1 SRBD1 SRPK1 SRSF10 SRSF7 SRSF9 STAG2 STAT1
STIL STK24 SUCO SYNGR2 SYNJ2 SYT1 TACC2 TACC3 TAGLN2 TANC2 TAOK1 TBC1D1 TBXAS1 TCF12 TERF1 TFPI2 THADA TJP1 TKT TMED10 TMEM117 TMEM33 TMSB10 TNFRSF10A TNKS2
TNRC18 TOM1L1 TOMM20 TOP2A TOP6BL TPM4 TPR TRIM16 TRIP12 TRMT2B TSC1 TSPO TSR1 TTF2 TUBB TYW3 UACA UBL4A UBP1 UBQLN1 UBTF UFC1 UGDH UGGT2 UNC45A
UNK UQCRFS1 USP34 USP9X VAC14 VPS72 VTA1 WARS1 WDHD1 WDR1 WDR26 WDR44 WNK1 WWC3 WWTR1 XYLB YAP1 YLPM1 YWHAE ZCCHC14 ZEB1 ZMPSTE24 ZMYM4 ZNF461 ZZZ3

Down-regulated or lower (500):
SUCLG2, SLC4A4, LRRFIP2, JMJD1C, CCNY, LUC7L, QSER1, ABLIM1, RPS5, ARHGAP32, ARHGEF28, SLC25A21, ANXA2, PRKCA, DAPK1, BRD7, TBCA, PNPT1, SF3B1, COL27A1, STRN3, PACS1, NLK, FAM13B, MYO1D,
RB1CC1, UVRAG, PAPPA, CCDC91, TAF15, WDR81, SENP6, CDC42SE2, WWOX, KDM2A, ABR, FSTL4, ECI1, LYRM4, LRRFIP1, MTHFD1L, WIPF1, FOCAD, NT5C2, SNX29, FGB, LSM14A, BIRC6, CNNM2, NUCB2,
MAP7, MYO5C, OGA, PPP6R1, SETD5, MORF4L1, NIBAN2, TET3, EPAS1, SERPINA2, PDE7B, UTRN, SLC25A2, STYXL1, CYFIP1, THSD4, SPIRE1, TBC1D8, PROS1, MAP4K3, VPS13B, WDFY1, FHIT, TP53BP1, DNM1L,
RPL28, SYT17, ATOSA, RAB11FIP1, NIPSNAP2, REXO2, CBFA2T2, RAB11FIP3, INO80D, MPV17, UBE2G1, NDUFAF2, TRPM7, SNRPA, DGKD, PPP3CB, TIMM50, KATNIP, PDE10A, TBC1D4, PALLD, REV3L, PLEKHA5, SHTN1, PRTG,
LRBA, DAD1, RERE, CLASP1, ANKRD27, NBAS, DOCK1, PITPNC1, CDC123, SMIM44, EHBP1, SLTM, GLIS3, EEF1D, MIA2, RSL1D1, BICC1, HECTD4, NRG1, ANTXR1, ABCC1, ANXA4, RHPN2, TMOD3, RIN2,
GNB5, LGR4, STXBP5, DDX56, TTC28, STX8, VIM, ALMS1, ARHGAP26, TMTC2, NCOR2, RAP1GAP2, UBE2N, RPSA, HDGF, SNX1, RBFOX3, HKDC1, RNF138, ARSD, RPTOR, MCM9, RBMX, FAM107B, SPIDR,
PPP2R5E, KEAP1, MAML3, USP15, SLC2A13, CUL4A, BCL2L1, SUPT16H, CACNA1D, TUBGCP5, NFX1, FNDC3B, ABL1, TNFRSF1A, CSNK2A2, PTK2, GNAQ, PCNX1, LPGAT1, PSME4, KRT18, ORAI2, RORA, RPL32, PTPN3,
ALDH2, ALCAM, MSN, RPAP2, RBM19, GALNT14, PHACTR2, CP, MPG, RSF1, LARP1, FAM171A1, MRPS18B, GGA2, MPHOSPH9, OSBPL10, SERBP1, KIFC3, MYADM, RFX2, NIPBL, SLC35F3, RABEP1, CDK4, GTF3C4,
TMEM65, LGALS12, CDK6, PLEKHA1, VPS35L, MYO1E, PTP4A1, TMEM156, SLC39A11, HDAC8, CORO2A, SH3KBP1, PI4KA, SIPA1L3, NPC1, RBM6, GSK3B, IL6ST, FAU, PLCB4, SMARCC1, STRN, RALGAPA1, SLC35B4, NCOA3,
SRGAP1, ETFA, CNTNAP3B, B4GALT5, SHLD1, TCERG1, NOVA1, UBE2D2, PRR12, KAT6B, EPS8, XPO4, PLCH1, GNAL, GATAD2B, GALNT10, ARHGEF11, PHKB, LARGE1, ADAM17, FBXL17, SRSF4, ARHGAP42, THRB, NVL,
DSTN, WAC, MSI2, TMEM68, ABCC4, GALK2, NFAT5, UBE2E2, TM4SF4, TRIM26, NUBPL, PRKD2, ZNF331, GPCPD1, MLPH, PLAUR, PLOD2, TRAPPC9, USP36, DNAJA3, PUM2, ATP9A, RAP1B, NBEA, TMEM131,
PRKAR1B, SCAF11, RNF115, NRP1, IGF1R, HSP90AB1, CEACAM1, STOX2, GOSR1, FN1, CSGALNACT1, TGIF1, ABCC2, GOLGA4, CEMIP2, CAMK2D, SNAP25, SPECC1, SLC22A23, HGSNAT, NUP93, DENND5B, MTCL2, NLN, SQSTM1,
AGAP1, CST3, EEIG1, FGD4, SEPTIN9, PHB2, TNRC6A, SET, FIGN, PER2, FAM222B, ZFAND3, ACTG1, CAPRIN1, FCHSD2, ZBTB20, FOXN2, PLEKHM2, ZCCHC7, TNPO1, NLGN4Y, XRCC4, MYO18A, SERPINB1, UIMC1,
SLMAP, PIAS2, ADNP2, ITGA3, LAMB1, EPHA6, EXOC4, PPP6R2, FOSL1, CNTNAP3, RRBP1, LETMD1, HECW1, PIP5K1A, WDR43, PLA2G4A, EIF3A, RAB7A, PTPN13, FAF2, DDX46, EFNA5, TNPO2, SCAMP2, NUMB,
RSL24D1, ZNF398, MCFD2, PSMD14, SPATA17, SSH2, DNAH14, SETDB1, XRN2, VPS54, POLR1B, IGF2BP3, FOXO1, FOXP1, NCOR1, ARL15, PCDHB16, ASAP2, POLR2A, RAB22A, SOS1, LITAF, AKT3, PDE4D, PDIA6,
R3HDM1, RFX7, ASAP1, CEP95, PTGR1, EPB41L1, DNASE1, RMND5A, XPO1, LARP4B, AP2B1, NUAK1, DERA, FOXN3, SEC11A, SRRM2, PUM1, RNF145, SLPI, RARRES1, ZNF254, RANBP17, SLC3A2, LMAN2, RILPL1,
CUX1, PDPR, SYAP1, FOSL2, FBXL20, CAMSAP2, ERC1, RNF217, WSB1, NCOA7, IRS2, NCAPD3, PLS1, THSD7A, RHOBTB1, MYSM1, SCRN1, PTPN4, UCHL1, HIPK2, FBXO34, GFPT1, CD2AP, CTDSPL2, FCGBP,
NFIA, DCP1A, MAPK1, TAOK3, NRDC, ITGB5, LRP6, PHLPP1, TCF20, ATP6V1D, ZSWIM6, PARD3B, SKIC3, THRAP3, LPAR1, TASP1, EBF1, RPL30, SLC20A2, ST6GAL2, DOCK5, COL18A1, SLC39A9, PARD3, NFE2L2,
RREB1, KIF13A, STK39, CCDC125, YME1L1, MORF4L2, GPR135, SMURF2, TENT4B, RPS3, KYNU, FUCA2, ORC5, MCM4, RPS6KA3, PCNX2, EVA1C, ZBTB4, FUT8, COL4A3, PDE1C, CTNND1, MARK3, RARS1, ELF2,
MAP3K21, TSC22D1, RPL8, CCNYL1, EEF2K, BMPR2, PPP1R13B, SURF4, TNS3, ARHGAP21, TRA2B, DIP2B, RPL13A, DYRK1A, MAP2K5, ABCC3, PABPC1, TBL1X, HSPA5, POTEF, TCAF1, CERS6, NEDD4, SUZ12, MCU

Set: A549 KW-2449 10NM 24H
